Organism: Homo sapiens
Source: Harmonizome dataset CMAP Signatures of Differentially Expressed Genes for Small Molecules
Set type: small molecule perturbation
Association: gene-small molecule associations by differential expression of gene following small molecule perturbation
Measurement: gene expression by microarray

Increased expression (100):
AK1 AKAP17A AKR1C2 ALDH4A1 APOC4 ATG16L1 ATRX B3GNT3 B4GALT1 BTG2 CA12 CACNB1 CBX7 CD79B CLTA CNGB3 CRKL CRYBG2 CSPP1 DCN DDX11 DOK4 DYNC2H1 EFNA3 EPOR
EPS8L1 EXOC7 FADS3 FASTKD2 FLT4 FSCN1 FUT6 GDPD5 GGA1 GIT2 GNG4 GNPTAB GRTP1 HAUS5 HS6ST1 HSF1 HTT INPP5B IRF1 KCNH2 KRT6B LIMS2 LONP2 MAP3K12 MAPK8IP1
MAPRE2 MAX MBOAT2 MFAP3 MON1B MPPED2 MRC2 MXD3 MZF1 NFKBIB NHERF2 NPFFR1 NR4A1 OGFR PAPPA2 PCNX1 PLA2G6 POLH PRF1 PTPN11 PXDC1 QKI RAD54L2 RANBP3 RIPOR1
RPAP2 S100A8 SIRAL2 SKP2 SLC24A1 SLC35C1 SLC5A5 SLC6A8 SLC7A8 SMARCA4 SPTBN1 ST20 STS TNFSF9 TRIM2 USB1 USP34 UTP25 VAMP1 YY1 ZBTB40 ZCCHC24 ZKSCAN1 ZNF614 ZNF770

Decreased expression (98):
ACTR8, ADCY6, ANXA2P3, ATG14, ATP8B2, AXIN1, BAGE, BCL9, C5, CALCOCO1, CAMKMT, CCDC186, CDK5RAP2, CEP97, CFD, CHAC1, CNKSR1, CPSF7, DAPP1, DDIT3, DGKD, DOCK1, ECHDC2, ENTPD7, EPPK1,
ERMAP, EYA2, FOSL1, FURIN, GAN, GNE, GRB7, GYS1, H4C4, HINFP, HIRA, HSD17B1, JADE1, KCNK15, KLHL21, LINS1, LOC100287590, LRRC61, LZTFL1, MAP3K20, MAP6D1, MCOLN1, METTL8, MID1IP1, MMD,
NEAT1, NT5C, OR7E47P, PAQR3, PBLD, PC, PCF11, PCSK7, PGGT1B, PGPEP1, PHC1, PIK3C2B, PLD3, PLXNA3, POLR3D, PRR14L, QSOX1, RAP1GAP2, RCOR3, RECQL4, RHBDF2, RNF126P1, S100A4, SCHIP1, SCML2,
SCUBE2, SLC17A5, SLC37A1, SREK1IP1, SUZ12P1, TGFBI, TMEM209, TPCN1, TPST2, TRABD, TRAPPC14, TRPM4, TUBA3D, UBXN6, VPS39, ZKSCAN3, ZNF248, ZNF250, ZNF286A, ZNF428, ZNF586, ZNF74, ZNF767P

Gene list: dropropizine-7429
